Edoxaban (tosylate monohydrate)_NCI-H661
Homo sapiens, Harmonizome dataset Tahoe Therapeutics Tahoe 100M Perturbation Atlas

Edoxaban (tosylate monohydrate) perturbation in NCI-H661 cell line (Tahoe Therapeutics)

Set type: drug perturbation
Association: gene-drug perturbation associations by differential expression of gene following drug perturbation
Measurement: gene expression by RNA-seq

Increased expression (100):
- TMSB10 (thymosin beta 10)
- ZC3HAV1 (zinc finger CCCH-type containing, antiviral 1)
- RPL35A (ribosomal protein L35a)
- TPT1 (tumor protein, translationally-controlled 1)
- SPAG9 (sperm associated antigen 9)
- GALNTL6 (polypeptide N-acetylgalactosaminyltransferase like 6)
- RPL23 (ribosomal protein L23)
- IFIH1 (interferon induced with helicase C domain 1)
- COL1A2 (collagen type I alpha 2 chain)
- RIGI (RNA sensor RIG-I)
- SRRM2 (serine/arginine repetitive matrix 2)
- B2M (beta-2-microglobulin)
- TTC28 (tetratricopeptide repeat domain 28)
- ISG15 (ISG15 ubiquitin like modifier)
- FNDC3A (fibronectin type III domain containing 3A)
- CNRIP1 (cannabinoid receptor interacting protein 1)
- OASL (2'-5'-oligoadenylate synthetase like)
- FGF13 (fibroblast growth factor 13)
- RPL9 (ribosomal protein L9)
- RPS13 (ribosomal protein S13)
- BPTF (bromodomain PHD finger transcription factor)
- PCLO (piccolo presynaptic cytomatrix protein)
- FTL (ferritin light chain)
- LRRC4C (leucine rich repeat containing 4C)
- GSE1 (Gse1 coiled-coil protein)
- IGF2 (insulin like growth factor 2)
- RPS11 (ribosomal protein S11)
- TANC2 (tetratricopeptide repeat, ankyrin repeat and coiled-coil containing 2)
- MB21D2 (Mab-21 domain containing 2)
- DENND4A (DENN domain containing 4A)
- EIF2S2 (eukaryotic translation initiation factor 2 subunit beta)
- CNIH4 (cornichon family member 4)
- PA2G4 (proliferation-associated 2G4)
- RPS4X (ribosomal protein S4 X-linked)
- S100A10 (S100 calcium binding protein A10)
- B4GALT5 (beta-1,4-galactosyltransferase 5)
- ARHGAP12 (Rho GTPase activating protein 12)
- MT2A (metallothionein 2A)
- ZNF568 (zinc finger protein 568)
- SAMD11 (sterile alpha motif domain containing 11)
- PHF20 (PHD finger protein 20)
- PTPRF (protein tyrosine phosphatase receptor type F)
- RPLP1 (ribosomal protein lateral stalk subunit P1)
- APOE (apolipoprotein E)
- MED12L (mediator complex subunit 12L)
- CSMD3 (CUB and Sushi multiple domains 3)
- SOX5 (SRY-box transcription factor 5)
- MDK (midkine)
- NKD1 (NKD inhibitor of Wnt signaling pathway 1)
- RCOR1 (REST corepressor 1)
- MAP4K4 (mitogen-activated protein kinase kinase kinase kinase 4)
- COX6C (cytochrome c oxidase subunit 6C)
- EIF1 (eukaryotic translation initiation factor 1)
- FBXO11 (F-box protein 11)
- FOXN3 (forkhead box N3)
- NFE2L2 (NFE2 like bZIP transcription factor 2)
- MKNK2 (MAPK interacting serine/threonine kinase 2)
- MYL12A (myosin light chain 12A)
- DLL3 (delta like canonical Notch ligand 3)
- HLA-B (major histocompatibility complex, class I, B)
- SEPTIN9 (septin 9)
- GNB1 (G protein subunit beta 1)
- TUBA1A (tubulin alpha 1a)
- NUCB2 (nucleobindin 2)
- BIRC3 (baculoviral IAP repeat containing 3)
- RPS23 (ribosomal protein S23)
- DOK6 (docking protein 6)
- YARS1 (tyrosyl-tRNA synthetase 1)
- MED29 (mediator complex subunit 29)
- PTMA (prothymosin alpha)
- HSPB1 (heat shock protein family B (small) member 1)
- UQCRB (ubiquinol-cytochrome c reductase binding protein)
- NACA (nascent polypeptide associated complex subunit alpha)
- PPDPF (pancreatic progenitor cell differentiation and proliferation factor)
- KCTD16 (potassium channel tetramerization domain containing 16)
- ROMO1 (reactive oxygen species modulator 1)
- RAD23B (RAD23 nucleotide excision repair protein B)
- TTC17 (tetratricopeptide repeat domain 17)
- ZNF207 (zinc finger protein 207)
- COLGALT2 (collagen beta(1-O)galactosyltransferase 2)
- ALKBH5 (alkB homolog 5, RNA demethylase)
- NBEAL1 (neurobeachin like 1)
- BOD1L1 (biorientation of chromosomes in cell division 1 like 1)
- RPL13A (ribosomal protein L13a)
- ELAVL3 (ELAV like RNA binding protein 3)
- CFDP1 (chromatin remodeling protein CFDP1)
- VASP (vasodilator stimulated phosphoprotein)
- ID1 (inhibitor of DNA binding 1)
- TMED9 (transmembrane p24 trafficking protein 9)
- HERC5 (HECT and RLD domain containing E3 ubiquitin protein ligase 5)
- RPS14 (ribosomal protein S14)
- CHEK2 (checkpoint kinase 2)
- CHD9 (chromodomain helicase DNA binding protein 9)
- PURB (purine rich element binding protein B)
- CUX1 (cut like homeobox 1)
- SYT1 (synaptotagmin 1)
- NKAP (NFKB activating protein)
- RABGEF1 (RAB guanine nucleotide exchange factor 1)
- PRSS23 (serine protease 23)
- PLIN3 (perilipin 3)

Decreased expression (100):
- HSP90AB1 (heat shock protein 90 alpha family class B member 1)
- NPM1 (nucleophosmin 1)
- TSC22D2 (TSC22 domain family member 2)
- HDAC9 (histone deacetylase 9)
- DST (dystonin)
- COL5A2 (collagen type V alpha 2 chain)
- BMPR2 (bone morphogenetic protein receptor type 2)
- HSP90AA1 (heat shock protein 90 alpha family class A member 1)
- LAMC1 (laminin subunit gamma 1)
- FNDC3B (fibronectin type III domain containing 3B)
- GPC3 (glypican 3)
- POTEF (POTE ankyrin domain family member F)
- ITGAV (integrin subunit alpha V)
- SNX6 (sorting nexin 6)
- HSPA5 (heat shock protein family A (Hsp70) member 5)
- SRP54 (signal recognition particle 54)
- HSP90B1 (heat shock protein 90 beta family member 1)
- HNRNPU (heterogeneous nuclear ribonucleoprotein U)
- PRKDC (protein kinase, DNA-activated, catalytic subunit)
- TOP2A (DNA topoisomerase II alpha)
- PEG10 (paternally expressed 10)
- RBMS3 (RNA binding motif single stranded interacting protein 3)
- RPS2 (ribosomal protein S2)
- CKAP5 (cytoskeleton associated protein 5)
- HSPD1 (heat shock protein family D (Hsp60) member 1)
- RERE (arginine-glutamic acid dipeptide repeats)
- ITGB1 (integrin subunit beta 1)
- UACA (uveal autoantigen with coiled-coil domains and ankyrin repeats)
- ADGRL2 (adhesion G protein-coupled receptor L2)
- ZFAND3 (zinc finger AN1-type containing 3)
- ZNF292 (zinc finger protein 292)
- ATP5F1B (ATP synthase F1 subunit beta)
- EIF4G2 (eukaryotic translation initiation factor 4 gamma 2)
- CLTC (clathrin heavy chain)
- EEF1A1 (eukaryotic translation elongation factor 1 alpha 1)
- RBM39 (RNA binding motif protein 39)
- MAP4 (microtubule associated protein 4)
- RALGAPA1 (Ral GTPase activating protein catalytic subunit alpha 1)
- CDH10 (cadherin 10)
- IQGAP1 (IQ motif containing GTPase activating protein 1)
- TAF1D (TATA-box binding protein associated factor, RNA polymerase I subunit D)
- TPX2 (TPX2 microtubule nucleation factor)
- CFL2 (cofilin 2)
- H1-4 (H1.4 linker histone, cluster member)
- OGA (O-GlcNAcase)
- ACTR2 (actin related protein 2)
- NOP58 (NOP58 ribonucleoprotein)
- CENPF (centromere protein F)
- PABPC1 (poly(A) binding protein cytoplasmic 1)
- YWHAZ (tyrosine 3-monooxygenase/tryptophan 5-monooxygenase activation protein zeta)
- CTNNA3 (catenin alpha 3)
- ZFR (zinc finger RNA binding protein)
- TRPS1 (transcriptional repressor GATA binding 1)
- ZC3H15 (zinc finger CCCH-type containing 15)
- TXNRD1 (thioredoxin reductase 1)
- TMSB4X (thymosin beta 4 X-linked)
- MEIS2 (Meis homeobox 2)
- ARHGAP15 (Rho GTPase activating protein 15)
- YWHAE (tyrosine 3-monooxygenase/tryptophan 5-monooxygenase activation protein epsilon)
- VAPA (VAMP associated protein A)
- EIF4G1 (eukaryotic translation initiation factor 4 gamma 1)
- CSE1L (chromosome segregation 1 like)
- PDIA3 (protein disulfide isomerase family A member 3)
- STAG2 (STAG2 cohesin complex component)
- UBR5 (ubiquitin protein ligase E3 component n-recognin 5)
- COL11A1 (collagen type XI alpha 1 chain)
- SFRP4 (secreted frizzled related protein 4)
- SEMA3C (semaphorin 3C)
- ROBO1 (roundabout guidance receptor 1)
- TARS1 (threonyl-tRNA synthetase 1)
- HNRNPK (heterogeneous nuclear ribonucleoprotein K)
- ATAD2 (ATPase family AAA domain containing 2)
- THBS1 (thrombospondin 1)
- ANXA2 (annexin A2)
- RAB31 (RAB31, member RAS oncogene family)
- CCT5 (chaperonin containing TCP1 subunit 5)
- HNRNPM (heterogeneous nuclear ribonucleoprotein M)
- MATR3 (matrin 3)
- TPM3 (tropomyosin 3)
- EMP1 (epithelial membrane protein 1)
- ADGRL3 (adhesion G protein-coupled receptor L3)
- HNRNPA2B1 (heterogeneous nuclear ribonucleoprotein A2/B1)
- RBM25 (RNA binding motif protein 25)
- EZH2 (enhancer of zeste 2 polycomb repressive complex 2 subunit)
- NFAT5 (nuclear factor of activated T cells 5)
- ALDH1A1 (aldehyde dehydrogenase 1 family member A1)
- MARCHF6 (membrane associated ring-CH-type finger 6)
- CANX (calnexin)
- APP (amyloid beta precursor protein)
- XPO1 (exportin 1)
- RLF (RLF zinc finger)
- KPNA2 (karyopherin subunit alpha 2)
- HMGB2 (high mobility group box 2)
- TEX11 (testis expressed 11)
- TFRC (transferrin receptor)
- NAP1L1 (nucleosome assembly protein 1 like 1)
- SET (SET nuclear proto-oncogene)
- IGF2BP2 (insulin like growth factor 2 mRNA binding protein 2)
- FXR1 (FMR1 autosomal homolog 1)
- PRKD1 (protein kinase D1)
